# GSE249338_1_v_0_cd44_mouse

Organism: Mus musculus (genes given as human orthologs)
Source: Harmonizome dataset RummaGEO Gene Perturbation Signatures
Set type: gene perturbation
Association: gene-gene perturbation associations by differential expression of genes across RNA-seq samples from NCBI GEO
Measurement: gene expression by RNA-seq

ewat high fat diet 17 weeeks [hfd epididymal adipose wild type vs ewat high fat diet 17 weeeks [cd44 epididymal adipose cd44 ko (RummaGEO, )

Increased expression (76):
- ADAM11 (ADAM metallopeptidase domain 11)
- ADGRG2 (adhesion G protein-coupled receptor G2)
- ARHGAP24 (Rho GTPase activating protein 24)
- ASNS (asparagine synthetase (glutamine-hydrolyzing))
- BAIAP2L2 (BAR/IMD domain containing adaptor protein 2 like 2)
- BRD3OS (BRD3 opposite strand)
- BTBD18 (BTB domain containing 18)
- CAMK2N1 (calcium/calmodulin dependent protein kinase II inhibitor 1)
- CDCP2 (CUB domain containing protein 2)
- CHRDL1 (chordin like 1)
- CLIC6 (CLIC family member 6)
- CP (ceruloplasmin)
- CPLX1 (complexin 1)
- CRYAA (crystallin alpha A)
- DDX50 (DExD-box helicase 50)
- DEFB130B (defensin beta 130B)
- DENND2D (DENN domain containing 2D)
- DLX6 (distal-less homeobox 6)
- DOK6 (docking protein 6)
- EEF2K (eukaryotic elongation factor 2 kinase)
- EIF4B (eukaryotic translation initiation factor 4B)
- EIF4EBP3 (eukaryotic translation initiation factor 4E binding protein 3)
- ETFBKMT (electron transfer flavoprotein subunit beta lysine methyltransferase)
- EVA1C (eva-1 homolog C)
- FDFT1 (farnesyl-diphosphate farnesyltransferase 1)
- FOXA3 (forkhead box A3)
- GDE1 (glycerophosphodiester phosphodiesterase 1)
- GHRHR (growth hormone releasing hormone receptor)
- H1-0 (H1.0 linker histone)
- H6PD (hexose-6-phosphate dehydrogenase/glucose 1-dehydrogenase)
- HDGFL2 (HDGF like 2)
- HMGCS2 (3-hydroxy-3-methylglutaryl-CoA synthase 2)
- HSD3B7 (hydroxy-delta-5-steroid dehydrogenase, 3 beta- and steroid delta-isomerase 7)
- IL23A (interleukin 23 subunit alpha)
- INPP5J (inositol polyphosphate-5-phosphatase J)
- IQCB1 (IQ motif containing B1)
- IRS1 (insulin receptor substrate 1)
- KLHDC9 (kelch domain containing 9)
- KY (kyphoscoliosis peptidase)
- LDAF1 (lipid droplet assembly factor 1)
- LIN28A (lin-28 RNA binding posttranscriptional regulator A)
- LRIG3 (leucine rich repeats and immunoglobulin like domains 3)
- MYCL (MYCL proto-oncogene, bHLH transcription factor)
- NLRP5 (NLR family pyrin domain containing 5)
- NUDT14 (nudix hydrolase 14)
- NUP58 (nucleoporin 58)
- PCDH11X (protocadherin 11 X-linked)
- PCDHB2 (protocadherin beta 2)
- PCK1 (phosphoenolpyruvate carboxykinase 1)
- PDE1A (phosphodiesterase 1A)
- PER3 (period circadian regulator 3)
- PLP1 (proteolipid protein 1)
- POR (cytochrome p450 oxidoreductase)
- PPP1R3E (protein phosphatase 1 regulatory subunit 3E)
- PROX2 (prospero homeobox 2)
- PUS7 (pseudouridine synthase 7)
- RORB (RAR related orphan receptor B)
- RSRP1 (arginine and serine rich protein 1)
- SCN7A (sodium voltage-gated channel alpha subunit 7)
- SCNN1G (sodium channel epithelial 1 subunit gamma)
- SEMA5A (semaphorin 5A)
- SFXN1 (sideroflexin 1)
- SIK2 (salt inducible kinase 2)
- SLC16A7 (solute carrier family 16 member 7)
- SLTM (SAFB like transcription modulator)
- SMIM5 (small integral membrane protein 5)
- SRARP (steroid receptor associated and regulated protein)
- SRPK2 (SRSF protein kinase 2)
- STEAP2 (STEAP2 metalloreductase)
- TBX4 (T-box transcription factor 4)
- TEF (TEF transcription factor, PAR bZIP family member)
- THTPA (thiamine triphosphatase)
- TTC8 (tetratricopeptide repeat domain 8)
- TTLL4 (tubulin tyrosine ligase like 4)
- UMAD1 (UBAP1-MVB12-associated (UMA) domain containing 1)
- ZNF536 (zinc finger protein 536)

Decreased expression (65):
ADAM23 ALG3 AP3M1 APELA ATG12 BCAT1 C2orf69 CALD1 CDKL4 CHMP3 CMTM5 COPS3 CTHRC1 DENND10 DEPTOR DHCR7 DNAJB12 EMC7 EPHX1 F2R FRMD3 GMFB HCCS HMCN2 IKBIP
KCNV2 KCTD9 KPNA4 LCTL LHX2 LTV1 MARCO MFGE8 MLANA MMGT1 MRC2 MSTN NEDD9 OPN4 ORC2 OTOP1 OXTR PABIR2 PALLD PCDHA8 PEA15 PEG10 PHOX2A PIGK PRKCH
PRSS23 RMI1 SCAMP4 SCO2 SLC25A14 SLC48A1 SNCB SPINK4 TMC3 TMEM132A TMEM45A TNIP1 UVRAG VIPR2 ZNF575

Study: GSE249338
Link: https://rummageo.com/term-search?q=GSE249338
